Organism: Homo sapiens
Source: Enrichr library LINCS L1000 Chem Pert
Set type: genes differentially expressed after treatment with a drug or compound
Resource: https://clue.io/

Up-regulated or higher (114):
RNF19A, IKBKE, ARID1A, BCL10, DKFZP434A062, CRY2, POGLUT2, MTCL1, YME1L1, HOMER2, AZGP1, ABI2, FZD9, NPAS2, DPT, KCTD14, ALDH4A1, MVP, APOE, NRTN, OSBPL7, IL1R2, RFC5, OR1D2, IDH2,
CDH17, INPP5B, HADHA, AHCYL2, ADAR, BCL6, TAF6, CA4, ITGA2B, LMF2, IFRD1, ZNF512B, DNAJB4, ALPK3, MIIP, ATF7IP, GCLC, DCAF11, DDX27, DBP, AFF1, ANK2, CNMD, PROS1, GTF2E2,
ACOT9, KLHL22, NFATC4, PRKCI, NR3C1, IGF1R, CYP2E1, TSKU, TM9SF1, IQCH, TCF3, INO80B, ITPR1, CHML, GCAT, KCNQ2, KCNA3, CLCA2, ALPG, MRPL15, COTL1, CDC5L, CLEC16A, OSBPL3, CCND1,
PUF60, GZMK, CHMP3, DTX2, SRCAP, NPR2, CANX, BABAM2, AOX1, FGA, ELK1, GAPDH, EGLN1, FGFR4, FAM53B, PRDM5, HUNK, BAIAP2L2, TGFB3, PID1, PGAM1, AGRN, HMBS, FMO2, DCAF6,
ALOX5AP, CCNC, IDUA, HUS1, ATXN1, ANKRD26, HDAC6, ARTN, TEK, TGFB2, NPAS3, PIN1P1, CAPN9, ABCF2

Down-regulated or lower (18):
- EED (embryonic ectoderm development)
- TSPAN6 (tetraspanin 6)
- AMDHD2 (amidohydrolase domain containing 2)
- AHSP (alpha hemoglobin stabilizing protein)
- GRN (granulin precursor)
- ABCA4 (ATP binding cassette subfamily A member 4)
- ASIC2 (acid sensing ion channel subunit 2)
- BMP2K (BMP2 inducible kinase)
- EFCAB14 (EF-hand calcium binding domain 14)
- HSPA9 (heat shock protein family A (Hsp70) member 9)
- TLCD3A (TLC domain containing 3A)
- EDNRB (endothelin receptor type B)
- TRAM2 (translocation associated membrane protein 2)
- SH3BP5 (SH3 domain binding protein 5)
- PODXL (podocalyxin like)
- KIAA0753 (KIAA0753)
- APC2 (APC regulator of Wnt signaling pathway 2)
- PAFAH1B3 (platelet activating factor acetylhydrolase 1b catalytic subunit 3)

Gene list: CPC006 PC3 24H-BRD-K53903639-80.0
